Organism: Homo sapiens
Source: Enrichr library LINCS L1000 Chem Pert
Set type: genes differentially expressed after treatment with a drug or compound
Resource: https://clue.io/

Up-regulated or higher (25):
ADAR ALDH6A1 APOA1 CDX1 DKFZP434A062 DTNA EPHA3 FAM50A FKBP1A GSAP HAVCR1 HESX1 HSP90B1 IL13RA1 IPO9 NPR2 P2RY2 PIP4K2A PLEKHH3 PPP2R5D RAB3GAP2 TAF1D TAPBPL TBPL1 WWC2

Down-regulated or lower (14):
ADGRE5, ANAPC5, ARHGAP35, BET1, CALCRL, CDK2, CHIC2, CLTA, CNOT6, CRIPT, DNAJC9, EAF2, KRT31, SPAG7

Gene list: CPC020 MCF7 24H-BRD-A31312900-10.0
